Set: CPC007 A549 24H-BRD-A76641868-10.0
Species: Homo sapiens
Database: Enrichr library LINCS L1000 Chem Pert
Set type: genes differentially expressed after treatment with a drug or compound
Resource: https://clue.io/

Up-regulated or higher (57):
ABL1, ACO2, AMZ2, ARHGAP28, ART3, ASAP2, ATM, BATF, BAX, C19orf53, CA12, CA14, CACNA1D, CACYBP, CALM1, CASP6, CBFA2T2, CBLL1, CCDC92, CDC20, CDK2, CDK2AP1, CDS2, CEP72, CFAP45,
CHMP2B, CHRDL1, CIRBP, CIZ1, CLCN7, CLEC4M, CLTA, CRK, DLGAP1, DLGAP4, DNAJC9, DR1, DSG2, EP400, EPRS1, FBXO11, GEMIN4, GHR, GINS3, GMNN, GNB5, GULP1, IDH2, ITGA2, LMF2,
LMX1B, MSH6, NAXD, NOTCH1, PMAIP1, SPATA6, TRIM2

Down-regulated or lower (36):
- EPS8 (EGFR pathway substrate 8, signaling adaptor)
- DCAF11 (DDB1 and CUL4 associated factor 11)
- GM2A (ganglioside GM2 activator)
- ST7 (suppression of tumorigenicity 7)
- OXCT1 (3-oxoacid CoA-transferase 1)
- NALF2 (NALCN channel auxiliary factor 2)
- NPHP4 (nephrocystin 4)
- EI24 (EI24 autophagy associated transmembrane protein)
- NR4A2 (nuclear receptor subfamily 4 group A member 2)
- ST3GAL6 (ST3 beta-galactoside alpha-2,3-sialyltransferase 6)
- WASHC3 (WASH complex subunit 3)
- CYLD (CYLD lysine 63 deubiquitinase)
- INPP5D (inositol polyphosphate-5-phosphatase D)
- NR2F6 (nuclear receptor subfamily 2 group F member 6)
- NPBWR2 (neuropeptides B and W receptor 2)
- PNLIPRP2 (pancreatic lipase related protein 2 (gene/pseudogene))
- CHD7 (chromodomain helicase DNA binding protein 7)
- INO80B (INO80 complex subunit B)
- PRY (PTPN13 like Y-linked)
- KLHL9 (kelch like family member 9)
- BTD (biotinidase)
- AASS (aminoadipate-semialdehyde synthase)
- PRX (periaxin)
- PMP22 (peripheral myelin protein 22)
- COQ8A (coenzyme Q8A)
- CCND2 (cyclin D2)
- KAT7 (lysine acetyltransferase 7)
- PRDM4 (PR/SET domain 4)
- MICALL1 (MICAL like 1)
- ATXN2L (ataxin 2 like)
- RARB (retinoic acid receptor beta)
- HSPA1A (heat shock protein family A (Hsp70) member 1A)
- KHDRBS3 (KH RNA binding domain containing, signal transduction associated 3)
- KRT5 (keratin 5)
- PTMA (prothymosin alpha)
- PMPCA (peptidase, mitochondrial processing subunit alpha)
